Silenced gene: ALPG
Species: Homo sapiens
Database: CM4AI KOLF21J CRISPRi Gene Perturbation Atlas, Harmonizome

Up-regulated genes (222):
ACTA1, ADAT3, AIFM2, AIRE, AKR1A1, ANGPTL5, ANXA10, APOC2, ARFGAP3, ASTL, BIRC7, BMP6, BTG4, C10orf53, C3orf22, C3orf80, CA5A, CACNA1C, CACNG1, CAMK2B, CARNS1, CCDC159, CCDC166, CCDC6, CCDC83,
CCN5, CD22, CD33, CEP192, CFAP276, CHST5, CIMAP1B, CIMAP1D, CLCF1, CLCNKB, CLEC19A, CLEC6A, CLIP4, CMTM5, COL27A1, COL2A1, CPHXL2, CRHR1, CSF1R, CSMD3, CTSS, CYP2C19, DAPL1, DBH, DCAF12L2,
DOK7, DPPA3, DSG1, DUSP7, DYDC1, DYNAP, ELOVL3, ELSPBP1, EMP1, EPHA10, ERCC6L2, EXOC3L1, F5, FAM131B, FAM177B, FAM240C, FANCG, FBXL5, FBXL6, FBXO31, FGF14, FGL2, FKRP, FOSB, FRMPD1,
GABBR2, GALR3, GBX1, GCKR, GFM1, GJA10, GLB1, GOLGA6C, GOLGA8R, GPAT3, GPR52, GPRC5D, GREP1, GRXCR2, GTF2A1, H2AC1, HAS1, HGF, HHATL, HLF, HOXB2, HSPA2, IHO1, IL17D, IL27,
IL7, IMPG2, ITGA11, KCNE2, KCNJ5, KIF12, KIF23, KRTAP13-4, LGALS12, LHX1, LITAFD, LMOD3, LMX1A, LMX1B, LOC128125816, LRRC74B, LVRN, LYL1, LYNX1, MAB21L3, MAGEB17, MAZ, ME1, MEP1B, MINDY4B,
MLN, MRTFA, MSMP, MTFR1, MTG2, MUC16, MYLK2, NBPF19, NCCRP1, NCOA3, NELL1, NMUR1, NOCT, NOTCH2NLB, NPIPA5, NTN5, NUTM2A, OLFM4, ONECUT3, OOEP, OTOA, PARL, PATE2, PAX7, PCDH12,
PCDH20, PCDHA2, PDILT, PEBP4, PGK2, PIGQ, PLAAT2, PLEK2, PNLDC1, PRDX4, PRKCSH, PROZ, PSMF1, PTP4A1, PTPN22, QRSL1, QTRT1, RABEP2, RAP2B, RASAL3, RFC5, RIN1, RPP40, RRAD, RS1,
RSAD2, RTL5, SAA4, SEC31A, SERPINB3, SERTM2, SGCG, SLC17A8, SLC28A2, SLC52A1, SLC6A3, SMIM40, SMIM45, SRGN, SRRM2, SSBP3, STXBP1, TAF12, TAFA3, TBX20, TCF23, TEX48, TGFB1, TGM1, THBD,
TLCD4, TLE5, TM4SF1, TMED9, TMIGD3, TNFRSF9, TPD52L3, TRABD, TRIM10, TRMU, TSNAXIP1, TTC9C, TTLL12, TUBA3D, TUBA3E, UNC5CL, UTRN, VWA7, XCL1, ZNF343, ZNF534, ZNF843
